Gene set: Fatty Synthase Oligodendrocyte Myelination GSE112725 1
Species: Mus musculus
Database: Enrichr library RNAseq Automatic GEO Signatures Mouse
Study: GSE112725
Set type: genes differentially expressed between conditions of a GEO RNA-seq study

Up-regulated or higher (250):
Hopx, A2m, Pdpn, F3, Gm5345, B3gnt2, Galt, Rgl1, Akr1b8, Srgn, Gpx3, Ccdc85a, Smarca1, Itm2a, P2ry1, Lratd1, Txnip, Gm7887, Synm, Piezo2, Flt1, Pla2g5, Mmp19, Serpinf1, Oat,
Nebl, Lrig1, Bmpr1a, Ext1, Btg3, C130074G19Rik, Sox21, Mxd4, Hlf, Atp1a2, Phyh, 9930111J21Rik1, Sparc, Kit, Colgalt2, Angpt1, Amigo2, Syt12, Pygm, Flrt3, Sdc4, Pbx1, Plpp1, Pmfbp1, Klk6,
Niban1, Cth, Pgrmc1, Plpp4, Slc16a2, Arrdc4, Ndnf, Sorcs2, A730049H05Rik, Rasgef1c, Tlr4, Myrip, Epb41l5, Antxr1, Il11ra1, Il6st, Rab13, Il10rb, Ifnar1, Nnat, Plpp3, Fhl1, Pygb, Asph, Npr1,
Bdh2, Fmo1, Inafm1, Col2a1, Itm2c, Spata31f1b, Kitl, Phkb, Cyp4v3, Ppp1r3c, Rbp1, Slc13a4, Esm1, Cbs, Synpr, Kctd12b, Tm4sf1, Aldoc, Nqo1, Mlec, Elk3, Ecrg4, Tnfaip8, Fgf2, St6galnac5,
Atxn1, Gramd4, Pals2, Sv2b, Pbxip1, Amigo1, Atl2, Wwtr1, Vamp8, Gramd1b, Gstm1, Akap7, Myo10, Spo11, Pkd2, Cdc42ep4, Plce1, Slc27a3, Hfe, Cyp2d22, Hacd4, Ptch2, Ccn2, Aph1b, Gjb6,
Adra2a, Otud1, Cflar, Hnmt, Slc1a2, Prex2, Sft2d2, Capn11, Frmd6, Foxo1, Aldh7a1, Cst3, Ldhb, Lpcat1, Rhoj, Rnf145, Dock7, Aldh1a1, Igdcc4, Gdf10, Prodh, Tmem176a, Aldh1l1, Afdn, Il13ra1,
Glis3, S1pr1, Ppp1r1a, Yap1, Prrx1, Fezf2, Spata31f1d, Cert1, Gli3, Il18, Mgst1, Rcn2, Acadsb, Tktl2, Sesn1, Hif3a, Pir, Palmd, Cmbl, Anxa6, Tpd52l1, Kctd12, Thrb, Arhgap18, Sumf1,
Gsdme, Tram1, Amot, Ikbip, Rnase4, Tead1, Aifm3, Ajuba, Ccdc80, Slc22a8, Pdgfd, Acot11, Agmo, B3galnt1, Gria1, Ppargc1a, Raver2, Id2, Hspb8, Pitpnc1, Gpld1, Gja1, LHFP, Klhl33, Rassf2,
Esyt2, Il15, Slc38a1, Fam180a, St3gal4, Cd302, Bche, Lrrc8a, Snn, Cd63, Farp1, Suclg2, Cd151, Cmtm3, Nr2f1, Gsta4, Ogfrl1, Fgfbp1, Nr1d2, Mdfic, Tnfrsf19, Glul, Tmem64, Cd34, Ddo,
Epdr1, Slc6a12, Pmp22, Cc2d2a, Cyp2j9, Smad9, Fuca1, Sdc2, Prkag2, St8sia2, Abca8b, Mturn, Aph1c, Gulp1, Tmem200a, Gm8506, Npas2, Gm13301, Selenbp1, Ptgds, Fzd1, Ppp1r1b, Slc22a4, Fam107a, Sema3c

Down-regulated or lower (250):
Chrna4, Gamt, Rap1gap, Neurog2, Elfn1, Inpp4a, Rras2, Sp7, Pabir2, Thoc6, Cyp2j12, Zfp280c, Kmt5a, E130308A19Rik, Fscn1, Traf4, Etv6, Neu4, Slc10a7, Ppdpf, Itgb4, Gsx1, Elapor2, Nol4l, Rnf122,
Clgn, Il12rb1, Smyd3, Zfp488, Nkiras2, Rundc3a, Prkcq, Tkt, Ggct, Grm4, Gfod1, Elac2, Usp39, Gba1, Hip1r, Csmd2, Gjc2, Atcay, Eif5a2, Gng4, Taldo1, Slc6a8, Dffa, Bdh1, Sox10,
Ndufaf2, Apbb1, Alox5, Ints14, Kndc1, Slc45a3, Srcin1, Kank1, Lap3, Gp2, Wasf1, Itgad, Scrib, Dusp9, Usp20, Psmb5, Fasn, Nup88, Slc11a2, Gm14057, Slc16a8, Slc27a4, Map1a, Dpysl4, Ddx27,
Kif21a, Slc16a3, Dnajc24, Slc22a17, Synj2, Gria3, Dnm1, Nudt16l1, Myo1d, Mrps7, Lrrn1, Cend1, Gipc1, Tti2, Ppp6r1, Plxnb3, Ywhaq, Usp38, Pcdh15, Ptpro, Trappc10, Exog, Tjap1, Tecpr2, Gars1,
Lmf1, Coro2b, Phf21b, Clvs1, Acy1, Tstd3, Rpsa-ps10, Dop1b, Mag, Snx15, Cmip, Wdsub1, Inppl1, Sema6a, Bace1, H2bc6, Lnpk, Josd2, Sec61a2, Cdk18, Prima1, Rcl1, Cpox, Gpr17, Jpt2,
Sympk, Gsn, Trim68, Pcdh8, Atp10b, Pla2g4a, Ubl3, Ccnyl1, Gpr176, Ints4, Shcbp1l, Zdhhc9, Parm1, Usp16, Fntb, Slc7a6, St8sia3, Mb21d2, Birc2, Tpd52, Tyro3, Nod1, Sox8, Vcan, Tars3,
Gal3st1, Arpc1b, Tmem108, Slc25a38, Tspan9, Onecut2, Barx2, Vmp1, Epcam, Uck2, Ccdc74a, Ankub1, Grhpr, Vxn, Dcps, Cldn14, Shisal1, Marcksl1, Pdk3, Bfsp2, Rap2a, Spns2, Tmem163, Ppp1r14b, Cnp,
Relch, Gng8, Rims2, Lrrc42, S100a16, Ninj1, Aplp1, Cnksr3, Nipal4, Dip2a, Gpc1, Susd5, Sirt2, Phlda3, Casr, Gucy1a1, Myt1, Dscaml1, Mpp2, AU040320, Zswim6, Sez6l, Zdhhc14, Cemip2, Tada1,
Snx22, S1pr5, Atat1, Il23a, Nav2, Ldlrap1, Adamts4, Olig2, Plch2, Parvb, Smad7, Shisa7, Tmem141, Cspg4, Capn5, Ppp1r21, Cntn1, Gpr61, Vat1, Evi5l, Ctps1, Ssh3, Dscam, Tmprss5, Tmem123,
Prkcz, Dusp15, Tnfrsf22, Chfr, Shc4, Tgfa, Bcl7a, Eml1, Fkbp15, Ddx10, Ell2, Sccpdh, Dlk2, Brsk2, Fam163a, Sytl5, Ttc39c, Pla2g6, Chst3, Dock9, Parp1, Sema4f, Insc, Rtkn2, Kif19a
